Organism: Mus musculus
Source: Enrichr library TF Perturbations Followed by Expression
Set type: genes differentially expressed after knockdown, knockout, mutation or overexpression of the named gene
Resource: http://www.ncbi.nlm.nih.gov/geo/

Up-regulated or higher (204):
F13a1, Atp2b4, Birc3, Prelid2, Wwc2, Papss1, Glis3, Sqle, Cfh, Slc39a14, Cd24a, Plpp3, Fn1, Rnf183, Hoxa1, Acp3, Msmo1, Acsbg1, Msantd3, Ralgds, Ccr3, Mmp8, Fdft1, Nqo1, Carmil1,
Ncs1, Sema3c, Jdp2, Tnfaip2, Cyp51, Olfm1, Hyou1, Ier3, Bnip3, Bcor, Layn, Cd109, Hao1, Pdia4, Slc2a1, Flnb, Fasn, Lcn2, Ptprs, Rnd1, Nptx1, Ero1a, Il36g, Ahr, Fgr,
ADGRE4P, Ak4, Panx1, Sema6d, Spint1, Gbgt1, Pdgfa, Lyzl4, Gda, MT2A, Mpp7, Agpat4, Itgax, Timcc, Clec4e, Septin11, Dhcr24, Fads2, Slc4a7, Lpar1, Notch1, Pcdh7, Uck2, Ckap4, Nsdhl,
H1f0, Tiam1, Fdps, Hgsnat, Glul, Pals2, Hmgcr, Lrp8, Klf7, Fam162a, Pf4, Slc36a2, Prdx6, Gbe1, Olr1, Slc7a11, ADSS, Pde2a, Gsta3, Srp9, Il13ra1, Hmgcs1, Nfkbie, Ptgs1, Ppbp,
Idi1, Sod2, Plekhh2, Derl3, Socs3, Sel1l3, Rassf8, Herpud1, Serpinb12, Dner, Mmp14, Myo10, Slc22a4, Serinc2, Dnajc3, Avpi1, Sema4a, Eepd1, Ptprn, Acss2, Itga8, Rhoj, Lmna, Met, Marco,
Treml4, Dusp9, Flrt3, Slpi, Cxcl3, Cytip, Ccr1, Insig1, Pls3, Serpinb8, Acsl3, Gja1, Tarm1, Tifab, Col18a1, Ldlr, Fos, Pdia6, Acy1, Emp2, Tma16, Mapk11, Creld2, Hsd17b7, Nt5e,
Procr, Myo1b, Sdc1, Gpr141, Arrdc4, Stard4, Plaur, Mefv, Adora2b, Adgrl2, SAA3P, Gpr84, Mvd, Ttc12, Mamld1, Elovl6, Ahrr, Baiap2, Kcnj10, Sema4b, Vegfc, Gpat3, Mmp9, Mgst2, Gpc1,
Cav1, Cck, Ptges, Nop58, Slc15a2, Polr3g, Pals1, Emb, Tshz1, Cdc42ep2, Pdpn, Atrnl1, Ptgir, Cd207, Spic, Polr2k, Impdh1, Sc5d, Pdia5, Egln3, Lss, S100a8, Serpinb2, Gab1, Arg1,
Vcan, Dmxl2, Zfyve9, Gsr

Down-regulated or lower (276):
Cgas, Tgfb3, Cmtr1, Cd5l, Arap2, Frmd4a, Fat3, Gdf15, Hgf, Ccrl2, Nes, Btg2, Psmb8, Ogfr, Plec, Cblb, Lgals3bp, Tent4a, Nbea, Ccnd2, Tmem171, Ifi35, Il15, Nt5c3, Eng,
Prr5l, Tmem229b, Trafd1, Ube2l6, Tent5c, Tapbp, Ifi211, Card11, Cd28, Tmcc3, Crim1, Sgce, Isg15, Ccl3, Mx1, Csf3r, Scarf1, Sdc3, Tlr9, Setdb2, Rnase6, Mertk, Ndrg2, Daxx, Stat4,
Clec2d, Slc43a3, Dcbld2, Mlkl, Pnp, Reps2, Rnf213, Sp110, Coro2a, Samd9l, Ifit2, Tnfsf10, Naglu, Tent5a, Abcg1, B3galnt1, Irf7, Rgs1, Tceal1, Cd83, Trim21, Tmem86a, Herc6, Asah2, Axl,
Cysltr2, Ccnyl1, Phyh, GVINP1, Casp4, Rnf31, Mitd1, Ephx1, Tdrd7, Plxnc1, Pnpla7, Cp, Cxcl9, Ifi44, Parp14, Tcf19, Morn4, Gask1b, Jup, Plaat3, Slc28a2, Fndc3a, Ifit3, P2ry14, Bmpr1a,
Tpst1, Bst2, Rsad2, Trex1, Batf2, Rnf144b, Gbp3, Tgm2, Ccl5, Rab19, Tnfsf8, Rnf157, Qpct, Slc9b2, Stat2, Slc40a1, Gpx3, Lyl1, Mx2, Pdgfc, Rigi, Etnk1, Padi4, Lifr, Slamf9,
Gng11, Irf9, Uba7, Phlda3, Rnf114, Pml, Rgs18, Nox1, Nlrc5, Ch25h, Atp2a3, Cd34, Agmo, Fabp3, Ifi27, Ctnnd2, Gbp4, Zbp1, Spry3, Cxcl10, Usp18, Sp140, Cmpk2, Ddx60, Oas2,
Tap2, Pcyt1b, Slamf7, Mcoln3, Nmi, Gem, Arhgap24, Cd69, Cyp2r1, Stmn1, As3mt, Ctse, Pole, Cpq, Irf1, Cdkn1a, Ly6e, Enpp4, Tal2, Siglec1, Ifit1, Ccl8, Tor3a, Epsti1, Tagap,
Psme1, Rtp4, Plscr4, Isg20, Arhgef3, Cd40, Neo1, Psmb9, Tor1aip2, Treml2, Gbp7, Trim14, Cyp27a1, Map4k1, Asb13, Hpgd, Oas3, Ccl4, Zmat1, Parp12, Cd300lf, Rhoh, Sorl1, Gas6, Sncaip,
C3, Xaf1, Ccl7, Irgm1, Dhx58, Gbp2, Arsb, Tap1, Helz2, Psmb10, Tmem67, Cnp, Atp10a, Cd55, Eif2ak2, Mak, Samhd1, Sdc2, Rasgrp3, Rhod, Trim25, Znfx1, Themis2, Enpp1, Fgl2,
Atf3, Ccr5, Dtx3l, Slc15a3, Plk2, Lgals9, Scimp, Pde7b, Ddx24, CMAHP, Plscr1, Lsp1, Gca, Nanos1, Hpse, Dck, Oasl2, Parp11, Mov10, Zup1, Parvg, Ifih1, Eya1, Tcn2, Cnrip1,
Stat1, Hdac9, Tmem221, Pcp4l1, Pltp, Spn, Arhgef12, Slc9a7, Plbd1, Sorbs3, Sp100, Nfxl1, Lrp12, Adar, Rgs2, Cd300e, Ifi209, Gdf3, Hexb, Tlr3, Csf1, Nectin4, Cpeb1, Mthfr, Gbp5,
Nrp1

Set: STAT1 KO MOUSE GSE48970 CREEDSID GENE 1519
Study: GSE48970
